Organism: Homo sapiens
Source: Harmonizome dataset LINCS L1000 CMAP CRISPR Knockout Consensus Signatures
Set type: gene perturbation
Association: gene-gene associations by differential expression of gene A following perturbation of gene B
Measurement: gene expression by L1000 assay

Increased expression (249):
RPS4Y1, DNMT3A, TSPYL5, GNAS, DNAJA3, EIF1AY, FABP4, ARID4A, KDM5D, ARMCX1, LTF, SOX11, ATF3, SELL, HBB, ITM2A, PUF60, CD36, AQP1, RGS1, MAP7, IKBKE, MSRB2, S100A8, SCGB2A2,
LRIG1, LAMP3, OXTR, ATP1A1, CRISP3, PLAGL1, DDX3Y, ANXA3, DLK1, ITPRID2, HACD1, TYRP1, RET, S100A7, SLPI, LY75, CXCL12, KRT15, MBD1, LXN, LRP2, FABP7, NTRK2, KRT5, FABP5,
FMO2, BMP7, PITX3, DNAJB1, PBX1, ELF5, ADGRL2, TLE4, MYO1C, GBP1, CDK5R1, PPIF, TNFAIP3, MAGEA3, LAPTM4B, GPM6B, MREG, MYH10, TNC, BBOX1, NIBAN1, QKI, SYNGR3, FAM171A1, NRIP3,
GPC4, NOVA1, TNFSF10, CD40, GAS1, ADGRG6, MSL1, ARHGAP17, ARHGEF12, TSPYL4, SFTPD, COCH, DCHS1, MYBPC1, PARD3, FBXO11, PROM1, GIMAP6, TNNC1, RRAGD, KRCC1, CSRP1, LMO2, PLCB4, SOX10,
EGR3, PLXNC1, POMZP3, ZBTB16, CAPN3, GLOD4, RNF144A, MAL, BEX4, CD59, ARMCX6, HOPX, TNIK, PER1, ZNF750, TAL1, S100A9, CRYAB, ATP8A1, TNFAIP6, KYNU, NPR3, SMARCA1, IL1RN, NAB1,
ADGRE1, NSG1, PRKCQ, ANOS1, ALCAM, NEBL, MALL, PIP4K2A, GIMAP4, ENPP4, KRT14, DSC2, PADI2, SLC1A1, HIBCH, CDC20, FAM30A, MMRN1, TARBP1, VLDLR, FOSL2, CHI3L2, LCP1, SRPX, HLA-A,
TAC1, COG7, SPAG1, PRAME, DUSP2, BEX3, BSPRY, GRIA2, SVIL, TPD52L1, CD200, ELAPOR1, PPP1R15A, HBD, CLDN8, NPY1R, CYP27B1, QDPR, CELF2, GUCY1A1, KRT23, NRCAM, PTDSS1, CTSG, SORT1,
SPAG6, MLANA, MFSD6, DZANK1, AKT3, ZIC1, SLC43A3, ELANE, FZD1, MAGED1, COBL, ZNF512B, PIP5K1B, MAGEH1, PMEL, RUNX3, ARMCX2, TYR, LDB3, SFRP1, BAZ2B, DDX11, EREG, DEPTOR, MT1HL1,
USP9Y, CLIC3, TCIM, MS4A3, NPY, CPA3, FZD6, BABAM2, AGTR1, GABRP, PDE4B, AGT, ATRAID, THBD, RIPOR2, BCL2A1, MIA, KLK5, GSDME, UQCRFS1, VTCN1, SALL2, SPRR1B, GCH1, SNHG14,
LGALS13, GPX7, SERPINI1, TMEM47, CYBRD1, ATP10A, TIE1, PIP, CDH5, NDN, AUTS2, SLC19A2, RFTN1, MT1H, RYR1, PELI2, TRIM44, CLIC5, PXDN, SGK1, NDUFS1, RAB38, TREM1, TCHH

Decreased expression (247):
TM9SF3, POLG2, XIC, SPINK1, S100P, ADIRF, LPCAT1, RAMP1, NDRG1, IFIT1, AEBP1, COL6A2, BLNK, SPON2, CD9, SNAI2, IFI6, ISG15, AKR1C1, AKR1C3, SERPINF1, TXNIP, EIF1AX, KRT19, REG1A,
ID1, BPHL, TUBB2A, IGFBP5, CHP1, FST, LGALS4, DEGS1, TMEM176B, NVL, PLA2G2A, CALD1, EIF2S3, AKR1C2, PLAAT4, VEGFA, ENPP2, SDC2, BGN, EIF5A, VDAC1, C1R, FBLN1, TOM1L1, CTBP2,
IGFBP6, CRLF1, AOC1, CP, CEMIP, TMEM14A, RNASET2, ENC1, ID3, ANGPTL2, SERPINA5, MXRA7, HOXB6, ACSL5, BIK, SLC38A1, COL4A2, NARF, OSR2, ID2, SNX7, RAB40B, NBPF10, RAB20, MXRA5,
NUTF2, STK39, MMP2, COMP, REX1BD, SERINC5, BHMT2, BSG, DSTN, PRDX2, MDK, FERMT1, ADAM9, ALDH1A3, TOB1, LTB, SFRP4, SLC6A8, BRD2, POLR2J2, ABCC3, HOXC6, MX1, TGFBI, RBPJ,
KRAS, PALLD, PHLDA2, CCNG2, TWF1, SCD, ISLR, SLC25A1, CARD10, CAMK2N1, PLXNA1, GSE1, EZR, ITGA6, ZNF395, MICALL2, TOX3, SLC3A1, ANXA2, COL16A1, ANGPTL4, CDKN2A, MUC4, S100A4, PCOLCE,
GNLY, SDHAF3, THY1, GRK2, OSBPL10, CFH, PFKL, RECQL, CD209, RAB5C, RCBTB2, NMU, TPSAB1, PDCD6, COL6A1, TIMM17B, TSPAN8, TMEM176A, R3HDM4, EMILIN1, LGALS3, TRIB2, GUK1, GPRC5C, IFI44,
FGFR3, SLC16A3, CEL, DENND1B, PGAM1, SULT1C2, BAG2, LPIN2, ACAN, FCGR2B, PPIC, SORD, TSPAN1, HSD11B2, NFATC3, PLS3, SEPTIN10, SGPP1, TRIB3, CDH11, POLR1D, MXRA8, NFATC4, DDAH1, TYMP,
CENPX, INHBA, GSTT1, SOWAHC, KDM7A, MXD4, UPP1, HILPDA, SHC1, MAOA, CASP2, WSB1, PLXNB2, GPX2, ATP1B1, PTMS, CCL13, PI4KA, PERP, PRNP, HAPLN1, NELL2, SEM1, KLF5, IGF1,
PDIA4, HAMP, CD99, H2AZ2, TMEM106C, NEAT1, HOXA11, PLPPR1, FADS3, OASL, AMDHD2, EPS8, STC1, APOBEC3G, EPCAM, NRXN2, BCAS1, SKP2, PLEC, EVI2A, HEPH, PPARG, PTCH1, PRR5, ZDHHC6,
LITAF, ELN, MMP9, AKAP12, MYRF, TSPAN4, AP3S1, CCR1, NR0B2, UNC5B, F13A1, ITPK1, ASS1, MUC5B, IGFBP1, RHEBP1, TGIF1, SH3BGRL3, FXYD2, PDGFRB, NDP, ITGB4

Set: TIMD4
Link: https://ncbi.nlm.nih.gov/gene/91937
